# Vincristine-0.05 mg/kg in Saline-Rat-Heart-5d

Organism: Rattus norvegicus
Source: Enrichr library DrugMatrix
Set type: genes differentially expressed in rat or human cells and tissues after a compound
Resource: https://ntp.niehs.nih.gov/drugmatrix/

Up-regulated or higher (329):
Abcf1, Abra, Acads, Acta1, Acta2, Adam15, Adprhl1, Agrn, Akr1a1, Anapc5, Ankrd13c, Anxa1, Ap2m1, Apln, Apoe, Aqp7, Arhgdib, Atf3, Atp2b1, Atp5f1c, Atp5f1d, Atp5mc2, Atp5mf, Atp5pb, Atp5po,
Baiap2, Bckdhb, Bud31, Bzw1, Bzw2, C1qb, C1qc, Calm2, Calm3, Capg, Cav3, Cavin3, Ccl2, Ccl5, Ccnd2, Cd63, Cd74, Cdip1, Cdkn1a, Cdkn2c, Cfl1, Chd4, Churc1, Cisd1, Ckm,
Clpx, Cmc1, Cnn3, Col4a1, Col5a1, Col5a3, Col6a1, Col6a3, Cops9, Copz1, Copz2, Coq7, Cox18, Cox5a, Cox6a2, Crat, Cryab, Csrp3, Cuta, Diaph1, Dnpep, Dot1l, Dph3, Dram2, Dync1li2,
Dynll1, Echs1, Eef1b2, Eef1g, Ehd1, Ehd2, Eif2s2, Eln, Eml2, Enc1, Entrep1, Esam, Esd, Etf1, Exosc4, Fam162a, Fam98a, Fbxw5, Fh, Fhl1, Fhl2, Fitm2, Flna, Folr1, Fth1,
Furin, Get4, Gmfg, Gnb1, Gpr21, Guk1, Hcfc1r1, Hip1, Hk1, Hmgb2, Hnrnpk, Hnrnpm, Hspa4, Hspb6, Hspb7, Hspb8, Hypk, Ibsp, Icam2, Ifngr1, Igfbp6, Inha, Irf2bpl, Itgb1bp2, Itpa,
Kank1, Kcnk3, Kifc1, Klc1, Klf6, Klf9, Klhl41, Pnp, Lama4, Lamp1, Laptm4b, Larp4b, Lcn2, Lcp1, Ldha, Ldhal1, Ldhb, Lgals1, Lgals3bp, Lmcd1, Loxl1, Lsp1, Ltap1, Lypla2, Macrod1,
Man1c1, Man2c1, Mapk8ip1, Mfap5, Mfn2, Mgmt, Mgp, Micos10, Mif, Mmp14, Mrpl27, Mrpl28, Mrpl30, Mrpl4, Mrpl45, Mrps16, Msl2, Mxd4, Myh9, Ndufa10l1, Ndufa3, Ndufa5, Ndufaf8, Ndufb7, Ndufs6,
Ndufs7, Nedd8, Nfib, Nisch, Nme1, Nme2, Nomo1, Npc2, Npepl1, Obscn, Optn, P2rx5, Pacc1, Park7, Pcbp4, Pcolce, Pdia3, Pdlim1, Pdlim3, Pfdn1, Pfdn5, Pgam1, Pgk1, Phlda3, Pitpnb,
Pklr, Pkn1, Plbd2, Plcg1, Plec, Pmpca, Poll, Polr2f, Ppa1, Prdx2, Prr13, Prxl2b, Psma6, Psmb3, Psmc1, Psmd2, Psmd6, Ptpa, Pts, Qki, Rack1, Raly, Ramp2, Rarres2, Rbbp7,
Rbms2, Rbpms2, Retsat, Rex1bd, Rnpep, Rpl10a, Rpl12, Rpl23, Rpl29, Rpl32, Rpl35a, Rpl39, Rpp14, Rps10, Rps17, Rps19, Rps20, Rps3a, Rps6, Rps8, Rpsa, Rrad, RT1-DMb, Rtl8a, Rtn1,
S100a13, S100a16, Scn1b, Sdhb, Selenof, Selenoh, Selenom, Selenow, Serpinh1, Sertad1, Sf3b2, Sgta, Sh3bgr, Sh3bgrl3, Shank3, Slc25a3, Slc4a1ap, Slc4a3, Smpd1, Snrpel1, Sod1, Son, Sparc, Spink8, Sptbn1,
Srrm2, St3gal6, Stat3, Stk10, Stmn1, Stn1, Stt3b, Sub1, Sumo3, Swi5, Tagln2, Tcf4, Tcp1, Tgm2, Thada, Timp2, Tln1, Tmed9, Tmem147, Tmem256, Tmem50a, Tnfrsf12a, Tnfsf12, Tnpo3, Tob2,
Tpm1, Tpm2, Tppp3, Tpt1, Trappc1, Trappc6a, Ttc19, Tuba1b, Tubb4b, Tubb5, Txn1, Tyrobp, Ube2f, Ubqln4, Ubxn6, Ucp2, Uqcrh, Urod, Use1, Usf2, Vegfb, Vim, Vwf, Wdr1, Wdr13,
Xirp1, Ywhah, Zdhhc4, Zfand6

Down-regulated or lower (271):
Hacd1, Herpud1, Prph, Cycs, Hmga2, Cox7b, Bhlhe41, Tnni3k, Dnaja2, Klhl7, Ppp1r3c, Lmod2, Rps15, Ivns1abp, Timm23, Pdp1, Copa, Glul, Tmem41a, Pcca, Zfp36, Dnaaf9, Mtmr2, Mybpc3, Sdcbp,
Pcsk7, Atp1b1, Mknk1, Chpt1, Nek7, Hfe, Araf, Pole4, Slc38a2, Cxxc5, Slpi, Idh3a, Ppp1cb, Gypc, Tmed4, Ctbp1, Psma1, Tmem14c, Cavin2, Chchd3, Trim72, Rbm39, Gfm1, Inpp5f, Mrps35,
Degs1, Tmcc2, Jun, Casq2, Nipsnap1, Tmem65, Uqcc2, Tarbp2, Kmt2b, Chst10, Sorbs2, Banf1, Slc12a7, Plpbp, Pln, Mag, Nnt, Tacr1, Mat2b, Mims1, Selenop, Psmc4, Pck1, Mrps9, Timm10,
Cd48, Fyco1, Inhbe, Lum, LOC100910973, Zfp638, Btbd1, Bpgm, Ttc1, Alas1, Akr1b1, Dsp, Rab21, Scp2, Gja1, Rps11, Usp14, Mylk3, Acadvl, Ppp1cc, Vdac3, Ackr3, Ccdc141, Srsf11, Pecr,
Cidea, Pcmtd2, Mlip, Eif5, Hipk1, Kcnt1, Gpx3, Cavin1, Atp5mc1, Psmb7, Depp1, Dstn, Acadl, LOC685548, Sorbs1, Smad5, Cs, Arf4, C20h6orf136, Snx3, Npm1, Srd5a3, Dusp11, Vps51, Casq1,
Hspe1, Sdhd, Ndufs2, Ndfip1, Mdh1, Scn7a, Alas2, Sparcl1, Tjp1, Smim7, Bag3, Slain2, Ldb3, Grn, Ube2b, Taf4, Khk, Stau2, Efr3a, Dhrs7c, Brd2, Decr1, Atp5mc3, Sert1, Map2k1,
Prdx1, Rapgef5, Hspa8, Phldb1, Ankrd10, Mgat3, Aldh6a1, Mpc1, Tomm22, Pccb, Rcan2, LOC100125365, Ptp4a3, Nptxr, Ndufb11, Cpt1b, Lamp2, Vdac2, Csde1, Ldaf1, Cox8b, Mcee, Ak3, Ndufb5, Prp2,
G0s2, Dlat, Tfrc, Lhfpl6, Acadm, Hrg, Nr0b2, Marchf6, Cpeb4, Rhoa, Pnpla2, Ppfibp1, Src, Golga7, Tsen15, Pcbp1, Gdi2, Itgb1, Plekhb2, Sod2, Ppm1b, Adora3, Papss1, Jam2, Tmem38a,
Uqcrc2, Idh3g, Mccc1, Pde4dip, Dock9, Adamts1, Scn4a, Acaa2, Sms, Schip1, Cox10, Rpl6, Btg2, Suclg1, Krcc1, Arl8b, Col4a5, Cox15, Maf1, Acsl1, Nlgn2, Kdm5b, Tns1, Atp5f1a, Acat1,
Acox1, Akt1, Faap24, Mmp2, Glod5, Arl6ip5, Lamtor2, Nploc4, Fam76a, Mdh2, RT1-Da, Nedd4, Nptn, Fos, Phb2, Trim35, Arid2, Slc25a4, Miga2, Rraga, Pacsin2, Tmed2, Mtch2, Sypl1, Irf9,
Cyb5a, Hadh, Atad1, Mtus1, Isca1, Ndrg4, Gclm, Pdk1, Cd36, Psme1, Tspan12, Isg20l1, Tnni3, Ndufb8, Canx, Txnip, Popdc2, Ogt, Fmc1, Top1, Mavs
